Organism: Homo sapiens
Source: Enrichr library Microbe Perturbations from GEO
Set type: genes differentially expressed after infection
Resource: http://www.ncbi.nlm.nih.gov/geo/

Up-regulated or higher (391):
PHC2, CORO1C, HSPD1, UBC, MCL1, IL6, ITGB1, PCBP1, TXNRD1, ATP5MK, GPX3, C11orf96, ZFAS1, LDHB, RPS9, MMP12, IER3, SELENOF, PDIA6, GREM1, GSTO1, MYDGF, CNBP, S100A6, DNAJB9,
KRT8, SH3BGRL3, PLIN3, RPS7, SEMA4B, NGRN, CIB1, HERPUD1, INSIG1, HSPA1B, THBS2, BASP1, KRT20, DYNLL1, PSMA1, IL7R, RPL8, GSTP1, ARFGAP3, GNG5, FLNB, AREG, DUOX2, COL6A3, TM4SF1,
MMP1, HDAC1, ITGA6, S100A16, ANXA2P2, LDHA, TALDO1, GPRC5A, NAMPT, SEC61B, SERPINB1, ITGAV, EPAS1, HSPA6, RPS25, PSMB4, TRMT112, OSTC, CD24, WARS1, NFIL3, YBX1, HSP90AB1, PGK1, RNASEK,
MRPL3, SERPINE1, NFKBIZ, TXNIP, FGFBP1, TUBB6, SERP1, HSP90AA1, SSR2, SUMO2, NFKBIA, TMEM158, PLP2, SNRPB, RHOA, SLC38A2, DHX15, ITGA5, IL33R, JUNB, MTCH1, PTP4A2, HSP90B1, CAPN2, CXCL5,
HNRNPK, DHRS9, SPCS2P4, RBMS1, SERPINE2, DNAJB11, MIF, CD55, COL4A2, POMP, PSMA6, SYPL1, DDIT4, DNAJB1, ACTR3, KARS1, G0S2, EPS8, EIF4A1, MMP3, STK39, ALDOA, GCNT3, YWHAG, PI3,
SURF4, FHL2, SELENOK, PRNP, KTN1, NACA4P, SELENOS, PTGES3, CCL20, SBDS, CEMIP, IARS1, DYNLT3, YWHAZ, IL1R1, LAPTM4A, TFF1, WSB2, TSPAN8, ADM, PFKFB3, CHCHD2, ENO1, ARPC2, NNMT,
STC1, CEACAM1, CLIC4, HIGD1A, CLEC2B, PPA1, SERPINH1, S100A11, RTRAF, ITGA2, TM4SF4, DDX21, S100A10, MSMO1, RAB31, CIAO2B, PDZK1IP1, SERPINB2, HYOU1, EPCAM, COL4A1, SAT1, CTSL, NAA50, RAC1,
ODC1, CCT2, ARPC3, REG1A, TRAM1, SOD2, PFDN2, PEA15, TCIM, MYL12B, RPN2, HSPA8, MYL12A, H3-3B, FAU, HSPE1, CEACAM6, PPIB, PSMD14, RPS14P3, YBX3, HSPA5, SDCBP, LGALS1, PLAU,
HSPB1, IFITM2, SFN, ARPC1A, DDX5, BAG3, CD63, YWHAQ, DUSP5, LOC100288985, CLIC1, DYNC1I2, MMADHC, SNRPD2, SERINC1, DSG3, PLAT, SQOR, TNFAIP6, ID1, BNIP3L, PSMB3, PPP1R15B, PLS3, TUBB4B,
GADD45A, EIF3I, RPL36AL, ATF4, PFN1, RGS2, MORF4L2, SH3GLB1, REG1B, RAB10, ZFP36, RPL24, IFI30, RHPN2, LAPTM4B, TFPI2, PPP2CB, KLF10, SRGN, CXCL2, RPS8, PGAM1, LOC100505937, TNFRSF21, ISG20,
STOM, RPL22L1, OAZ1, TBCA, TUBB3, ANXA5, C19orf33, CXCL3, RAN, ANXA3, PSMC6, TUBA1B, SLC25A3, ANXA1, FST, ORMDL2, MIR1244-3, PLAC8, SNRPG, EDNRB, DYNLT1, CYP51A1, BZW1, PTX3, PRKAR1A,
PDCD10, ANXA2, PRDX1, FDFT1, PTMA, MRFAP1, EIF1, KRT18, MUC13, VEGFA, MAL2, TXN, NCOA7, TUBA1C, CAP1, FABP5, SEC61G, DMBT1, IFITM3, ALAS1, KRT19, TCEAL9, TMBIM1, IFITM1, CEBPB,
LIF, GJA1, CTSB, DAD1, AGR2, RHOC, NT5C3A, CYSTM1, P4HB, KIF5B, NDUFV2, HIF1A, CXCR4, HSPH1, SNHG6, CXCL8, NPTN, TIMP1, FOXF1, RND3, PSMA4, RAB5IF, TSPAN1, JOSD1, CCL2,
NOP10, CEACAM5, EIF4A3, RPL18AP3, ARF4, FTH1P5, BHLHE40, ERRFI1, ILF2, TFRC, MMP10, SNX9, IL13RA2, MANF, NR4A2, PIM3, RPN1, CHMP2B, BTG1, PSMD8, FGF2, SNHG16, VDAC2, MAFF, RPS16,
TAGLN2, PALM2AKAP2, RPL35, MORF4L1, ATP1B3, DNAJA1, TMED2, EMP1, PNP, TGFBI, PSMB1, RAB1A, EIF6, CDK2AP1, MSN, GSKIP, ADAMTS1, IFNGR1, CSTB, TUBB, TMEM54, RAP1B, CD59, CLCA4, PTGS2,
AKR1C1, EIF4H, PHLDA1, TNFAIP3, SRP14, DSTN, GEM, CXCL1, LAMTOR5, PKM, IL33, PLAUR, SOWAHC, HSPA1A, PNRC1, RPLP0P6

Down-regulated or lower (209):
A1CF, A2M, AADAC, ABCG2, ACE, ACE2, ACSL5, ACY1, ADAMDEC1, ADD3, ADH1C, ADIRF, AGR3, AKR1C3, ALDH1A1, ALDH2, ALDOB, ANPEP, AOC1, APOA1, APOA4, APOB, APOC3, ATP1A1, ATP1B1,
B2M, BLNK, C17orf78, C1QA, C1QC, C3, CBR1, CCNG1, CD74, CDH17, CDHR5, CES2, CHP2, CLCA1, CLRN3, CMBL, COX6C, COXFA4L3, CPO, CPS1, CRIP1, CST3, CXCL14, CYB5A, CYBRD1,
CYP2J2, CYP3A4, CYP4F2, DCAF6, DCN, DDC, DEFA5, DEFA6, DGAT1, DHRS11, DPEP1, DPP4, EEF1A1, EEF1A1P9, EMB, ENPEP, EPHX2, FABP1, FABP6, FBP1, FCGBP, FCGRT, FOS, FTL, GBA3,
GCG, GNA11, GPR160, GSTA1, GUCA2A, GUCA2B, H3P6, HADH, HADHB, HEBP1, HEPACAM2, HLA-A, HLA-B, HLA-C, HLA-DMB, HLA-DPA1, HLA-DRA, HLA-DRB1, HLA-DRB5, HMGN2, HSD11B2, HSD17B11, HSD17B2, IGHG2, IGK,
IGKC, IGKV1OR2-108, IGLC7, IGLL3P, IGLV2-11, IGLV2-23, ITM2B, LGALS2, LGALS3BP, LGALS4, LOC100505584, LOC652493, LYZ, MAOA, MATN2, MEP1A, MEP1B, MGAM, MME, MS4A8, MT-ATP6, MT-CO1, MT-CO2, MT-ND2, MT-ND3,
MT-ND4, MT1E, MT1F, MT1G, MT1H, MT1HL1, MT1M, MT1X, MT2A, MTTP, MUC2, MYL9, MYO1A, NAALADL1, NCOA4, NDRG1, NDUFA1, NHERF1, NME7, NTS, OAT, OLFM4, PAPSS2, PBLD, PCK1,
PCK2, PDLIM1, PDZK1, PEBP1, PEPD, PLA2G2A, PMP22, PRAP1, PRSS2, PTPRO, RBP2, REEP6, REG3A, REG4, RNF128, RPL13A, RPL23A, RPL27A, RPL32, RPL34, RPL39, RPL41, RPLP0, RPS18, RPS20,
RPS27, RPS3A, RPS4X, SCP2, SELENOP, SI, SLC10A2, SLC12A2, SLC25A5, SLC26A3, SLC3A1, SLC40A1, SLC46A3, SLC5A1, SLC6A19, SLC7A7, SLC7A9, SMIM24, SORL1, SPINK4, ST6GALNAC1, SUCLG1, SULT1A1, SULT1A2, TAGLN,
TDP2, TFF3, TMT1B, TPT1, TST, UGT1A4, UGT2A3, XPNPEP2, ZG16

Set: Cryptosporidium hominis_human_cultured intestinal epithelial cells_GDS3500_microbe:203
Study: GDS3500
